Organism: Homo sapiens
Source: Harmonizome dataset Tahoe Therapeutics Tahoe 100M Perturbation Atlas
Set type: drug perturbation
Association: gene-drug perturbation associations by differential expression of gene following drug perturbation
Measurement: gene expression by RNA-seq

Increased expression (100):
- ERO1A (endoplasmic reticulum oxidoreductase 1 alpha)
- SYNE2 (spectrin repeat containing nuclear envelope protein 2)
- B2M (beta-2-microglobulin)
- HSP90AB1 (heat shock protein 90 alpha family class B member 1)
- PLAU (plasminogen activator, urokinase)
- NAMPT (nicotinamide phosphoribosyltransferase)
- MACC1 (MET transcriptional regulator MACC1)
- ALCAM (activated leukocyte cell adhesion molecule)
- HLA-A (major histocompatibility complex, class I, A)
- APLP2 (amyloid beta precursor like protein 2)
- HSP90AA1 (heat shock protein 90 alpha family class A member 1)
- ADAM9 (ADAM metallopeptidase domain 9)
- HIF1A (hypoxia inducible factor 1 subunit alpha)
- POTEF (POTE ankyrin domain family member F)
- PTMA (prothymosin alpha)
- P4HA1 (prolyl 4-hydroxylase subunit alpha 1)
- SCD (stearoyl-CoA desaturase)
- PABPC1 (poly(A) binding protein cytoplasmic 1)
- FNDC3B (fibronectin type III domain containing 3B)
- AKAP9 (A-kinase anchoring protein 9)
- FHIP1A (FHF complex subunit HOOK interacting protein 1A)
- MUC4 (mucin 4, cell surface associated)
- PATJ (PATJ crumbs cell polarity complex component)
- OPTN (optineurin)
- HLA-B (major histocompatibility complex, class I, B)
- CD2AP (CD2 associated protein)
- ZFP36L1 (ZFP36 like 1 zinc finger CCCH-type)
- EIF1 (eukaryotic translation initiation factor 1)
- LDHA (lactate dehydrogenase A)
- GOLGB1 (golgin B1)
- ITGB1 (integrin subunit beta 1)
- PRRC2C (proline rich coiled-coil 2C)
- MYOF (myoferlin)
- JMJD1C (jumonji domain containing 1C)
- ATP1B1 (ATPase Na+/K+ transporting subunit beta 1)
- CCNL1 (cyclin L1)
- CD47 (CD47 molecule)
- TBL1XR1 (TBL1X/Y related 1)
- CXCL8 (C-X-C motif chemokine ligand 8)
- ASH1L (ASH1 like histone lysine methyltransferase)
- SEC31A (SEC31 homolog A, COPII component)
- TNFAIP2 (TNF alpha induced protein 2)
- BICC1 (BicC family RNA binding protein 1)
- FNIP1 (folliculin interacting protein 1)
- CLIP4 (CAP-Gly domain containing linker protein family member 4)
- TXNRD1 (thioredoxin reductase 1)
- UBE2H (ubiquitin conjugating enzyme E2 H)
- GBP2 (guanylate binding protein 2)
- BIRC3 (baculoviral IAP repeat containing 3)
- KDM2A (lysine demethylase 2A)
- ANXA2 (annexin A2)
- TNIP1 (TNFAIP3 interacting protein 1)
- CALM2 (calmodulin 2)
- EZR (ezrin)
- IRAK3 (interleukin 1 receptor associated kinase 3)
- CD46 (CD46 molecule)
- CLTC (clathrin heavy chain)
- TGM2 (transglutaminase 2)
- FTH1 (ferritin heavy chain 1)
- DSCAM (DS cell adhesion molecule)
- DSTN (destrin, actin depolymerizing factor)
- F11R (F11 receptor)
- APP (amyloid beta precursor protein)
- ANXA4 (annexin A4)
- UBC (ubiquitin C)
- TRIO (trio Rho guanine nucleotide exchange factor)
- MCU (mitochondrial calcium uniporter)
- NFKB1 (nuclear factor kappa B subunit 1)
- DENND4A (DENN domain containing 4A)
- EHBP1 (EH domain binding protein 1)
- MNAT1 (MNAT1 component of CDK activating kinase)
- TMEM165 (transmembrane protein 165)
- GPBP1 (GC-rich promoter binding protein 1)
- BPTF (bromodomain PHD finger transcription factor)
- PICALM (phosphatidylinositol binding clathrin assembly protein)
- ITPRID2 (ITPR interacting domain containing 2)
- SEMA3C (semaphorin 3C)
- GSK3B (glycogen synthase kinase 3 beta)
- APOL1 (apolipoprotein L1)
- HNRNPC (heterogeneous nuclear ribonucleoprotein C)
- WWC1 (WW and C2 domain containing 1)
- DSPP (dentin sialophosphoprotein)
- SPTBN1 (spectrin beta, non-erythrocytic 1)
- SHROOM3 (shroom family member 3)
- PAPOLA (poly(A) polymerase alpha)
- FOSL1 (FOS like 1, AP-1 transcription factor subunit)
- CTNNA1 (catenin alpha 1)
- FNBP4 (formin binding protein 4)
- ARL5B (ARF like GTPase 5B)
- KTN1 (kinectin 1)
- BRD2 (bromodomain containing 2)
- YTHDC1 (YTH N6-methyladenosine RNA binding protein C1)
- HMGCS1 (3-hydroxy-3-methylglutaryl-CoA synthase 1)
- PTEN (phosphatase and tensin homolog)
- ITGB8 (integrin subunit beta 8)
- RAPGEF2 (Rap guanine nucleotide exchange factor 2)
- HNRNPU (heterogeneous nuclear ribonucleoprotein U)
- STAT3 (signal transducer and activator of transcription 3)
- RBM39 (RNA binding motif protein 39)
- MSMO1 (methylsterol monooxygenase 1)

Decreased expression (100):
HSP90B1, MT2A, HSPA5, MT1X, ELL2, TMSB10, AHNAK, TSC22D2, GRB10, MAML2, RPLP1, PITPNC1, DTNA, WSB1, MMP7, FTL, H1-0, GAPDH, PCDH7, HMGA2, STK17A, USP3, HIVEP3, STC1, PDIA4,
RRBP1, NCKAP5, PLOD2, MBOAT2, ACTN1, COXFA4L3, AHNAK2, HPCAL1, BZW1, THSD4, SEMA4B, LAMC2, ATXN1, LOC112694756, RAD51B, ZSWIM6, ITGA3, ERRFI1, ANXA1, HLA-C, DCBLD2, SH3KBP1, MAML3, SDC4, FAM107B,
TGFB1, FRMD6, RPS6KA5, LASP1, FGD6, NPAS2, KLF5, CMIP, SLC2A13, IGF1R, MMP14, TBC1D22A, ACTN4, FAM110C, RNF213, AFDN, ZMIZ1, FGFR1, ABTB3, PDE4D, ASPH, SAMD4A, ITGA2, PARP14, ITGA1,
IRS2, IFIT2, RASA3, AGAP1, ZFYVE28, DNAH11, RPS19, DDX60L, CAPRIN2, PSD3, KIRREL1, CAVIN1, SLC25A37, RSAD2, SLC45A4, MARCKS, SDK1, PLEC, DHRS9, STAT1, S100A10, FRMD4A, ADAM28, NAV1, MKNK2

Gene list: Perindopril (erbumine)_CFPAC-1
Perindopril (erbumine) perturbation in CFPAC-1 cell line (Tahoe Therapeutics)
